Gene set: Rna-Seq Bafilomycin-Treated Cells GSE150523 1
Species: Homo sapiens
Database: Enrichr library RNAseq Automatic GEO Signatures Human
Study: GSE150523
Set type: genes differentially expressed between conditions of a GEO RNA-seq study

Up-regulated or higher (250):
OVOL1, ELL2, GEM, BNIP3, TFRC, GDF15, SFN, TP53INP1, LAMA3, SAMD4A, BTG2, TIPARP, TNIP1, DAP, RPS27L, NPC1, SQLE, TOB1, SLC2A1, STK17A, YPEL5, SC5D, AVPI1, MGLL, TPT1,
PCSK9, NARF, JUP, CSRNP1, POLH, ULBP2, CYFIP2, MVD, ITGB4, RNF19B, TENT5C, TNFAIP1, HMGCS1, LIPH, LINC03040, RNF24, GALNT5, ATF3, BLOC1S2, KLF4, C1orf116, MYO5B, RIOK3, DDB2, INSIG2,
STC2, MAFF, GBE1, PTAFR, ASNS, STAT3, ARG2, SERINC1, KRT80, IL6R, IRF6, DHCR7, S100A6, ZNF654, SESN2, ABHD4, OPTN, TINAGL1, CD59, PDGFB, FUCA1, KDM3A, DDIT4, LGALS8, PDK1,
TP53I3, FOSB, ALAS1, FDXR, HBEGF, MPZL3, BNIP3L, TMEM59, ALDOC, TMEM40, MICB, ANKRA2, PLK2, GPRC5A, GM2A, PNPLA8, LRATD2, SERPINB8, LRP10, ITGA3, TGM2, CLIC4, MXD1, WNT9A, PI4K2A,
AEN, ACAT2, TP53I11, NCEH1, PPP1R15A, SLC9A1, SERPINE1, NDRG1, CLDN4, CCNG2, PLK3, TRAF4, LIMA1, GCH1, PCDH1, ALDOA, ADGRG1, SERPINB5, FOS, BHLHE40, STARD4, PHPT1, CMBL, ENO2, ADM,
PGPEP1, GJB3, TNFRSF10D, BCL6, ZBTB38, ERRFI1, EIF1, RRM2B, TIMP2, RHOD, FTH1, VEGFA, TRIAP1, APOBEC3C, CDKN2B, LIPG, DUSP5, MVK, HBB, INSIG1, BCAR3, NRP1, APLP1, SUSD6, CA2,
MPZL2, LAMP3, EPHA2, P4HA1, PLOD2, HMOX1, GPR87, SERPINE2, FAS, TGFA, TNFRSF10B, PMAIP1, RETSAT, RBMS2, MBNL2, PEA15, RAB5B, OSGIN1, MYO1E, LDLR, DRAM1, SULF2, GADD45B, ARRDC4, PERP,
CHRNB1, JUN, ARRDC3, HEXIM1, CCNK, SDC4, LAMB3, FAM53C, BLCAP, TRIB3, CASP7, HERPUD1, THBS1, ACSS2, EPAS1, MAP1LC3B, ANGPTL4, DUSP4, CD82, SLFN5, NEU1, BTBD10, LAMC2, SLC30A1, IKBIP,
FHL2, TUBA1A, ERG28, LACC1, ZNF770, TMBIM1, HMGCR, SEC14L2, S100A11, SAT1, HLA-E, DNAJB2, BAX, ZNF160, SERTAD1, IDI1, ZBED2, FDFT1, PNP, MICAL2, DUSP14, JOSD1, DDIT3, MDM2, IER5,
ELF3, FOSL2, TP53INP2, KRT15, CDC42BPG, ZNF440, CAMK2N1, PHLDA3, LGMN, ETS1, CDKN1A, CPE, MSMO1, AREG, EGLN1, TM7SF2, GADD45A, GSK3B, INKA2, CCN1, RNF6, DLG5, CYP51A1, ALDH1A3, PPM1D

Down-regulated or lower (250):
ABCC4, ABCE1, ABCF2, ACAT1, ACTB, ADSL, AFG2A, AGO1, AGPS, AHSA1, AKAP12, ANKMY2, ANP32A, ANP32B, ANP32E, ARHGAP11A, ARHGAP18, ARHGAP19, ATP5F1A, B4GALT5, BLMH, BORA, BRIX1, BUB1, BZW2,
C1QBP, CACYBP, CAD, CAPRIN1, CBX3, CCNB1, CCT2, CCT4, CCT5, CCT6A, CCT8, CDC20, CDCA7, CDCA7L, CFL2, CLNS1A, CNDP2, COA7, CPSF3, CPSF6, CRYZ, CS, CSE1L, CUTC, CYB5B,
CYP24A1, DARS2, DCAF13, DDX10, DDX18, DEPDC1, DHX9, DIMT1, DIS3L, DKC1, DLGAP5, DNAAF5, EARS2, EEF1A1, EEF1E1, EFTUD2, EIF5A, ESD, FABP5, FARSB, FH, FKBP4, FKBP5, FXR1, GART,
GCSH, GEMIN4, GEMIN5, GMPS, GNL3, GRSF1, GTF2H2C_2, GTF2H3, HMGB1, HMGB3, HMGN2, HMMR, HNRNPA3, HNRNPD, HNRNPM, HNRNPR, HNRNPU, HOXA9, HPF1, HS3ST1, HSP90AA1, HSP90AB1, HSPA4, HSPA8, HSPD1,
HSPE1, IARS2, IGF2BP3, IPO4, IPO5, ITPRID2, KDM1A, KIF14, KITLG, KNSTRN, KPNA2, KPNA3, LBR, LDHB, LMNB1, LRRCC1, LTV1, LYAR, MBTPS1, MCCC2, MCM3, MCM4, MCM6, MCM7, MIPEP,
MPP7, MRPL1, MRPL19, MRPL3, MRPS27, MSH2, MSH6, MTARC1, MTDH, MTERF3, MTHFD1, MTREX, MUM1, MYC, NAA15, NAE1, NASP, NAT10, NCAPD3, NDC1, NECTIN3, NIPSNAP2, NLN, NMT2, NOL11,
NOP56, NPM1, NPM3, NUCKS1, NUCLEOLIN, NUDC, NUP107, NUP88, NUP93, PABIR2, PAICS, PARP1, PARPBP, PAWR, PCDH7, PDE4B, PDP1, PEG10, PFKM, PHLDB2, PLK1, POLR1B, POLR3G, POP1, PPARGC1B,
PPIP5K2, PPRC1, PRDX3, PRKACB, PRMT1, PRMT3, PRPF40A, PSIP1, PSMD1, PSMD11, PTCD3, PTMA, PTMAP5, PUS7, PWP1, RABEP1, RAD21, RBM12, RBM26, RCC1, RHOBTB3, RNF145, RRP1B, RUVBL1, SCRN1,
SERBP1, SET, SFPQ, SLC7A2, SMARCC1, SMC3, SORD2P, SRI, SRM, SRPK1, SRSF1, SRSF10, SRSF3, SRSF6, STIP1, STK39, SUPT16H, SYNCRIP, TBCD, TCERG1, TCF7L2, TCP1, THADA, TIPIN, TMPO,
TRA2A, TRAP1, TSLIG3B, TSN, TTF2, TTK, TTLL12, TUBA1B, TUBB, U2SURP, UNG, UQCRC2, URB2, USP7, UTP18, VARS1, VDAC1, WDR12, WDR3, WDR75, XRCC5, XRCC6, XRN2, ZC3H13, ZFC3H1
